Gene list: CPC006 HA1E 24H-BRD-K37865504-10.0
Species: Homo sapiens
Database: Enrichr library LINCS L1000 Chem Pert
Set type: genes differentially expressed after treatment with a drug or compound
Resource: https://clue.io/

Up-regulated or higher (84):
- ABCC5 (ATP binding cassette subfamily C member 5)
- ABHD2 (abhydrolase domain containing 2, acylglycerol lipase)
- ACAA2 (acetyl-CoA acyltransferase 2)
- ACAD8 (acyl-CoA dehydrogenase family member 8)
- ADAM12 (ADAM metallopeptidase domain 12)
- AHCYL2 (adenosylhomocysteinase like 2)
- ALG12 (ALG12 alpha-1,6-mannosyltransferase)
- AMPH (amphiphysin)
- AOX1 (aldehyde oxidase 1)
- APAF1 (apoptotic peptidase activating factor 1)
- APOE (apolipoprotein E)
- BAX (BCL2 associated X, apoptosis regulator)
- BAZ2A (bromodomain adjacent to zinc finger domain 2A)
- BMP3 (bone morphogenetic protein 3)
- CA4 (carbonic anhydrase 4)
- CASP1 (caspase 1)
- CCL2 (C-C motif chemokine ligand 2)
- CEP104 (centrosomal protein 104)
- COL18A1 (collagen type XVIII alpha 1 chain)
- COPZ1 (coat protein complex I subunit zeta 1)
- CSNK1A1 (casein kinase 1 alpha 1)
- CTBP2 (C-terminal binding protein 2)
- DECR2 (2,4-dienoyl-CoA reductase 2)
- DIMT1 (DIM1 rRNA methyltransferase and ribosome maturation factor)
- DTNA (dystrobrevin alpha)
- EI24 (EI24 autophagy associated transmembrane protein)
- EPS8L1 (EPS8 signaling adaptor L1)
- EZH2 (enhancer of zeste 2 polycomb repressive complex 2 subunit)
- FZR1 (fizzy and cell division cycle 20 related 1)
- HACL2 (2-hydroxyacyl-CoA lyase 2)
- HAVCR1 (hepatitis A virus cellular receptor 1)
- HDAC6 (histone deacetylase 6)
- HMGA2 (high mobility group AT-hook 2)
- HRC (histidine rich calcium binding protein)
- IDS (iduronate 2-sulfatase)
- IMPG1 (interphotoreceptor matrix proteoglycan 1)
- INO80B (INO80 complex subunit B)
- IREB2 (iron responsive element binding protein 2)
- ITGA2B (integrin subunit alpha 2b)
- ITGA7 (integrin subunit alpha 7)
- KAT8 (lysine acetyltransferase 8)
- KCNF1 (potassium voltage-gated channel modifier subfamily F member 1)
- LINC01565 (long independently transcribed non-coding RNA 1565)
- MAP2K2 (mitogen-activated protein kinase kinase 2)
- MAPK1IP1L (mitogen-activated protein kinase 1 interacting protein 1 like)
- ME2 (malic enzyme 2)
- MEIS3P1 (Meis homeobox 3 pseudogene 1)
- MLEC (malectin)
- MLN (motilin)
- MPZL1 (myelin protein zero like 1)
- MRM2 (mitochondrial rRNA methyltransferase 2)
- MT1G (metallothionein 1G)
- MTMR7 (myotubularin related protein 7)
- NAP1L1 (nucleosome assembly protein 1 like 1)
- NBR1 (NBR1 autophagy cargo receptor)
- NCAPD2 (non-SMC condensin I complex subunit D2)
- NCR3 (natural cytotoxicity triggering receptor 3)
- NHLRC2 (NHL repeat containing 2)
- NRF1 (nuclear respiratory factor 1)
- NUDT21 (nudix hydrolase 21)
- OGFOD1 (2-oxoglutarate and iron dependent oxygenase domain containing 1)
- OSBPL7 (oxysterol binding protein like 7)
- OSM (oncostatin M)
- PCNA (proliferating cell nuclear antigen)
- PGAM1 (phosphoglycerate mutase 1)
- POU3F1 (POU class 3 homeobox 1)
- PRDM16 (PR/SET domain 16)
- PRPF18 (pre-mRNA processing factor 18)
- PSG1 (pregnancy specific beta-1-glycoprotein 1)
- PSIP1 (PC4 and SRSF1 interacting protein 1)
- RPS6KB1 (ribosomal protein S6 kinase B1)
- STUM (stum, mechanosensory transduction mediator homolog)
- TFCP2 (transcription factor CP2)
- TGFB2 (transforming growth factor beta 2)
- TJAP1 (tight junction associated protein 1)
- TLL2 (tolloid like 2)
- UBR7 (ubiquitin protein ligase E3 component n-recognin 7)
- WASHC3 (WASH complex subunit 3)
- WFDC8 (WAP four-disulfide core domain 8)
- ZNF821 (zinc finger protein 821)
- ZNF83 (zinc finger protein 83)
- ZWINT (ZW10 interacting kinetochore protein)
- ZXDB (zinc finger X-linked duplicated B)
- ZXDC (ZXD family zinc finger C)

Down-regulated or lower (151):
PPFIBP2, TGFBR2, ZBTB3, FLAD1, RPL39L, ADH5, ARPP19, LRRC41, CDKN2D, COX7A2, FDPS, DLK2, CTRL, ATP6V1D, ATXN7L1, IL27RA, ACOX1, CCDC91, CTDSP1, KDSR, DHRS12, TCERG1, TIPARP, COQ8A, NALF2,
C11orf71, LSR, COMT, PRR5, ODAD2, TMED10, RECK, CSGALNACT2, ABCE1, CENPN, BRCA2, ACADL, AKAP9, REX1BD, AKT1, PGGHG, C14orf93, RAI14, ASGR2, CCDC59, TAF1D, CRK, GINS1, FBXL12, ATP2C1,
IFI44L, AGBL2, CD7, CNTNAP1, NPR2, TM9SF3, NOC2L, CTDP1, FGFR1, XBP1, ANKFY1, NMT1, FNDC4, ABCC3, DECR1, DPT, ADAM18, GADD45B, PRCP, DHX9, COCH, ELAVL4, SHB, GULP1, PSMD9,
LOC100506162, AICDA, METTL4, TP53BP1, EID1, CSPG4, GAPDH, TMEM267, MYL9, KCND3, HLA-DQB1, ADCY2, ARID5B, SPAG7, ASAH1, CDK4, ATP2A3, MYO10, DDX3X, CD247, CCL18, WNT6, GAP43, BORA, NT5DC2,
CXCR3, CALR, MAPKAPK2, CNOT4, SNHG20, MFNG, CRB1, LOXL1, ATP8B4, CALML3, AP3B1, APC2, GART, PPIA, WIPI1, DNMBP, DNAJC9, GREM1, TSPAN3, IGFBP1, PSMG1, CNOT3, EIF3M, GABRB3, WASF3,
RPAP1, AP3D1, RBM15B, BAHD1, AKTIP, DUSP4, GMNN, ARHGAP35, CSNK2A1, KHDC4, PRSS23, CYP4F3, ELOVL6, APOC4, COLGALT2, BEX4, NIBAN1, IQGAP1, ELOC, ACO2, ST3GAL5, NUS1P3, IGFBP2, ASS1, CNOT8,
PHC1
